CRCGN008_HEPG2_24H:N13
Homo sapiens, Harmonizome dataset Carcinogenome Chemical Perturbation Carcinogenicity Signatures

fluconazole 20.9 um perturbation at 24 h in HEPG2 (Carcinogenome)

Set type: small molecule perturbation
Association: gene-small molecule perturbation associations by differential expression of gene following small molecule perturbation
Measurement: gene expression by L1000 assay

Increased expression (36):
E2F2, PPARG, NUDT9, NOTCH1, INPP4B, NMU, ABCC5, ANO1, CCL2, HEBP1, APBB2, PTK2, CCNA1, DCUN1D4, PLSCR3, TBP, RRAGA, JADE2, SLC75A1, TCFL5, RPA3, MAP7, COX7B, PPP6R1, CYCS,
ZNF589, EPHA3, MBOAT7, SCUBE2, COPS7A, TTLL12, UBQLN2, PIP5K1B, TFB2M, PIGB, REXO5

Decreased expression (23):
FBXL12, TARBP1, OXA1L, TSPAN4, TRIB3, VAT1, NRIP1, ADI1, LDHD, CCNB1, HLA-DMA, MAPK13, GLOD4, PKIG, CASP7, CASP3, AKAP8, PLA2G15, ITGB1BP1, CSTA, ARHGEF10L, BUB1B, SYNGAP1
